ciprofloxacin
Homo sapiens, DSigDB

Evidence: expression signature from Connectivity Map microarrays

Up in HL60 cells (2):
RCC1, COG5

Up in MCF7 cells (1):
HIRA

Up in PC3 cells (4):
DDX3X, PRP4K, SCAMP1, TAF9B
